Dmd Deficiency mouse GSE1025 sample 918
Mus musculus, Enrichr library Gene Perturbations from GEO

Study: GSE1025
Set type: genes differentially expressed after knockdown, knockout, mutation or overexpression of the named gene
Resource: http://www.ncbi.nlm.nih.gov/geo/

Up-regulated or higher (277):
Kdelr3, Pygm, Sdhd, Angptl2, Rack1, Itm2c, Morf4l2, Cltc, Ssr3, Uqcc2, Ppp2r5a, Btf3, Septin7, Stbd1, Mlf1, Psmd6, Arf1, Tnks2, Prnp, Rps15a, Vcl, Timm17a, Yipf4, Atp5mk, Hsp90ab1,
Cd63, Tspan7, Lmo7, Prkar1a, Spp1, Psmc6, H3f3b, Anxa11, Psmb6, Ppp1cb, U2af1, Ywhag, Rps23, Mybph, Peg3, Arf4, Dag1, Meg3, Akt2, Pcbp1, Pfkm, Srp68, Serp1, Acta2, Dynll2,
Acyp2, Arl1, Mt1, Drap1, Kpna3, Mbnl1, Hspb8, Smad4, Hmgn1, Hba-a2, Naca, Rhoq, Mrpl23, Rpl3, Ech1, Sgk1, Art3, Lgals1, Rab12, Eif3g, Idh3g, Ube2d3, Ostc, Jtb, Dbi,
Psmc1, Tmsb10, Rpl10a, Amot, Fth1, Pomp, Csnk1a1, Rtn2, Capza2, Dap, Acta1, Chchd3, Pdha1, Sec61g, Fbxo9, Txndc5, Serpinb6a, Ca3, Myog, Srsf6, Dynll1, Mstn, Tceal9, Rrad, Col5a2,
Bin1, Rabac1, Vbp1, Snrpd2, Rbm3, Ube2n, Tpi1, Ptp4a1, Copb2, Mtch2, Psma7, Arl6ip1, Akirin2, Rpl7, Rps10, Rpl6, Rab5a, Mllt3, Tnfaip2, Rps3a1, BC004004, Rhob, Glrx3, Myh8, Psmb3,
Pdlim3, Itgb1, Vapa, Eno1b, Sypl1, Eef1a1, Psma2, Morf4l1, Ubac1, Srpk3, Myoz1, Cfl2, Ank1, Fem1a, Rpl7a, Pkia, Atl2, Ccdc186, Psma6, Hdac2, Ube2g1, Prmt1, Nisch, Napa, Tpm2,
Gm11353, Zfp706, Hspa5, Nr4a1, Cpe, Six2, Gatm, Myl1, Etfa, Dcn, Cct5, Strn3, Ctnnb1, Rps18-ps6, Basp1, Pvalb, Kif1b, Ftl1-ps2, Chtop, Slc12a2, Aamp, Prdx1, Rbbp7, Azin1, Ppp1r14b,
Grcc10, Tspan8, Sspn, Pgm2, Schip1, Gabarap, Snx3, Plec, Cav3, Hnrnpa2b1, Arhgdia, Xirp1, Ccng1, Banf1, Xbp1, Rpl8, Cacng1, Arl6ip5, Ppp3r1, Kif1c, Rps16-ps2, Tubb6, Nrep, Srpra, Maged2,
Vdac3, Actr3, Rps4x, Hspe1, Suclg2, Mt2, Cops5, Dusp1, Npm1, Aqp4, Hspa9, Map7d1, Calm2, Rps6, Sgcg, Actg1, Rpl19, Sqstm1, Ogdh, Dlk1, Retreg1, Emp1, Wdr1, Ginm1, Top1,
Pnrc2, Cdc42, Zmynd11, Ctsd, Ubc, Ube2b, Pdia3, Lrrc58, Qki, Cmbl, Zfp36l1, C1d, Tcf12, Gm11847, Pfn2, Rnf11, Rdx, Hint1, Eid1, Ndufa11, Ly6a, Myh4, Ogn, Tuba1a, Eif3j1,
Cnbp, Mef2d, Mlf2, Zfand5, Rab18, Hbb-b2, Ppia, Mrpl35, Postn, Hba-a1, Elob, Tmed7, Tle5, Lum, Atp5f1e, Psma3, Pcbp2, Itm2b, Vps28, Jund, Tob1, Zfand6, Esd, Hspa8, Cd24a,
Cnih1, Cox6a2

Down-regulated or lower (323):
Mrpl3 Scd1 Hadhb Fscn1 Tln1 Col4a1 Arhgdib Atp5f1a Htra2 Txn2 Creb3l1 Flt3 Cckbr Grin1 Uqcr11 AI314034 Grid2 Or13j1 Fignl1 Atp5f1c Ndufb10 Col1a1 Dynlt1a Gnai2 Abcg1
Oxt Prp2 Med22 Hmox1 Pla2g1b 1700097N02Rik Ly6c1 Rpl28 Slc38a5 Gltp BC026585 Zfp94 Pcsk6 Fmc1 H6pd Gm2889 Acaa2 Sar1a Ckm Or13c7b Ctnnd1 Slc37a4 Pak4 Rps5 Or13c7e
Aopep Rplp1 Actg2 Cfap68 Foxo4 Ndufc1 Eif2s3x Itpk1 Sparc Ruvbl1 Actc1 Rtn4 Ldha Gnb2 Exosc5 Cox8c Spop Krt36 Cdk16 Phxr4 Ubb Dpy30 BC017643 Sox13 Tnni2
Ly6e Stx12 Ndufa13 Sprr2e Sct Fgf4 Trp53inp2 Atp6v0c Aldoa Rpl37 Rnasek Micos10 Cox6a1 Cs Rpl23a Dpep3 Sgip1 Ndufb7 Fkbp3 Plac9 Ceacam1 Osbp Eef1a2 Gm4983 Ptms
Rxrb Gm10845 Mlycd Tnni1 Epn1 Stom Spats2 Tax1bp3 Pgk1 Ube2r2 Uqcrc1 Eno3 Ndufb5 Dapk2 Hk1 Gm10221 Pdk4 B4galt1 Retreg2 Cox7a2 Myh7 Ldb2 Rela Myl12b Ssx2ip
Hbb-b1 Casq1 Cyp2c38 Inpp4a Acads Hgs Rpl5 Zfp385a Atp5pf Abhd16a Rps24 Hpcal4 Htt Gys1 Smyd1 Uqcrb Krtap3-1 Tpt1 Atp6v0e2 Gtpbp1 Anxa6 Gpx1 Ndufab1 Sstr4 Nipsnap2
Cryl1 Uqcrq Ckb Mylpf H19 GM19558 Tpm3 Actb Erdr1x Efna3 Alk Usf2 Hspd1 Gm7367 Gaa Aco2 Laptm4a Higd2a Ywhab Fabp3 Nomo1 Slc39a4 Alas1 Pigr Atp5mj
Rps7 Shmt2 Ahnak Csf1r-ps Numa1 Rac1 Ybx1 Gpr50 Rpl41 Phaf1 Plekhb2 Ptprn Ppp1r18 2210016L21Rik Etfdh Pabpc1 Polr2l Igf2 Gstm1 Clptm1 Sypl2 Trpc4ap S100a14 Tnnt1 Cyc1
Rnf10 Tbc1d10a Stk40 Hcn2 Rhoc Svil Gnl1 Llgl1 Ltbp4 Cox7a1 Uqcrh Cyp2c39 Pigt Rps26 U90926 Pkm Gm6570 Ago2 Tmem119 Psd Cox18 Slc25a25 Col9a1 Ndufs6 Gm9222
Ighv7-2 Rsph1 Prkacb Erv4 Tradd F7 Vegfb Gpr12 Celsr2 Tspan9 Pcdha12 Ndufa9 Mb Dync1i1 Mrpl30 Ckmt2 Dhrs1 Pxmp2 Ppp6r3 Ctdsp2 Krt6b Cyp21a1 Wbp1 Scn1b Slc30a3
Sprr2g Polm Abcf1 Cyp4a12b Lypla2 Cox7b Gpd1 Ppp2r1a Igsf10 Psap Myl2 Col4a2 Cilp2 Gm10154 Dolpp1 Cox7c Gstm3 Rps2 Phyh GM19286 Acss1 Mir686 Gm15772 Flii Itln1
Tmem250 Gng3 Inpp1 Dnpep U2af2 Ak1 Scgb1b2 Atp5po Slc25a20 Gstm2 Ube2l3 Ctrb1 Coq9 Adam5 Mrps18a Iglv1 Pgam2 Gng5 Nudcd3 Ndufb2 Ndufb9 Mfge8 Cox6c Zc3h3 Crat
Myh1 Ryr1 Hspb2 Limk1 Sh3bgr Ndrg2 Mdh2 Hrc Adss1 Arhgef25 Col1a2 Rpl12-ps1 Cxxc1 Il27ra Uqcr10 Rpl21 Sdhb Ndufs5 Gapdh Tspo Phf1 Immt Sgta
